# CPC014 SKB 24H-BRD-A77467113-10.0

Organism: Homo sapiens
Source: Enrichr library LINCS L1000 Chem Pert
Set type: genes differentially expressed after treatment with a drug or compound
Resource: https://clue.io/

Up-regulated or higher (11):
ASGR2, SH3BP5, CDHR1, RUVBL1, BRCA2, APOC4, EIF1B, PTK2B, KIAA0753, ADD3, ADAP2

Down-regulated or lower (8):
- PEX11A (peroxisomal biogenesis factor 11 alpha)
- ARID4B (AT-rich interaction domain 4B)
- IGF1R (insulin like growth factor 1 receptor)
- HESX1 (HESX homeobox 1)
- FAM234B (family with sequence similarity 234 member B)
- NR4A3 (nuclear receptor subfamily 4 group A member 3)
- PPP2R5D (protein phosphatase 2 regulatory subunit B'delta)
- PRKCI (protein kinase C iota)
